Organism: Homo sapiens
Source: Harmonizome dataset LINCS L1000 CMAP CRISPR Knockout Consensus Signatures
Set type: gene perturbation
Association: gene-gene associations by differential expression of gene A following perturbation of gene B
Measurement: gene expression by L1000 assay

Increased expression (249):
IFI27, IFI44L, MX1, IFIT1, ISG15, IFI6, AOC1, S100P, OAS1, CXCL8, IFI44, HERC6, IFITM1, MX2, OAS2, IFIT3, PLS3, OAS3, CEMIP, LGALS3BP, TCN1, RNASET2, PTPRN2, LAMB1, ISG20,
PTK2, TIMM22, SPATS2L, KLK10, TXLNA, IRF7, PHLDA1, CXCL14, OLFML3, RIGI, CFI, FABP5, KCNJ16, PELI2, CCN2, TSPAN8, HSPB1, CRABP1, XAF1, HERC5, IFI16, WASHC4, GALNT6, RSAD2, TNFSF10,
CHD7, SP100, TOX, FCGBP, SLC16A4, MYO1C, P2RX5, CDH1, GNAS, FBXO11, EGR1, TRIM22, ATF3, ERAP2, USP18, MT1H, DLK1, HBEGF, DKK1, SRPX2, S100A11, TUBB2B, PITX3, RCBTB2, GRK5,
PRKCQ, HSD11B2, OASL, SAMD9, SP110, NEBL, CDH2, SRPX, AQP3, DDIT3, LGALS13, RCAN1, PCDH9, PARP12, IFIT2, SERPINA1, DEFA5, TPBG, RALB, F2RL1, ANXA1, CCL20, DOK5, IL6ST, CEBPA,
CNTN1, IFITM2, MXRA5, GUCY2C, RELB, TRIM29, ID3, CDKN1A, IFI35, ID4, ATP10B, ARHGEF12, IGFBP5, SPRY2, SLC12A2, PLLP, UBE2L6, BCAS1, MEN1, TMEM176A, HSPD1, S100A10, TENT5A, IFIH1, SLC75A1,
MT1F, MT1E, THBS1, IRF9, CD3D, IGF2BP3, ABCA1, LRP4, ROBO1, SPINK4, ANK2, PLSCR1, BST2, TM4SF1, COL5A2, SERPINB2, SLC67A1, CTSZ, GAP43, MAP4K4, EIF5, SLC16A5, NMRK1, OPTN, MDK,
FERMT1, STAT1, CLIC1, H2AC6, CA12, EIF2AK2, CD320, MVP, DCLRE1C, HSPA1A, RPS27L, ELOVL2, TFPI, CXCL3, XBP1, PMAIP1, GATA6, GREB1, CEACAM6, H2BC5, MARCKSL1, MT2A, EFNB2, EDN3, ADGRL2,
COL17A1, PDZD8, MT1HL1, MATN2, STK24, LYZ, CALB1, PNMA2, MKNK2, TFDP1, HAL, PDIA6, ASCL1, OPHN1, MSANTD2, VIL1, FDX1, GNG5, ARPC3, KRT20, FGFBP1, TFF3, SMAGP, PABPC4, GPX2,
ADD3, ALDH3B1, RUBCNL, CHRNA9, SERPINB1, ABHD4, CRYBG1, KLK11, ATP8A1, ACAA2, EEIG1, GBP2, IL10RB, PDIA3, FOLR1, ITM2C, HS2ST1, IKBKE, DDX60, FUT8, SEL1L3, FAR2, INAVA, GAB2, KCNJ15,
IFT20, CYRIA, EPCAM, LAMP5, PDCD4, PDGFD, SPARC, CRELD2, NOLC1, NT5E, SLC35G2, SCD5, CEACAM5, LY96, NKX2-1, CASP7, HOMER1, UPP1, DNAJC10, PDE8A, HSPA5, ICAM2, TCTN2, CXCL12

Decreased expression (249):
DNAJA3, TMSB15A, ADO, ARPP19, POLG2, SLC6A8, CA2, CXCL9, MAP7, FIS1, UGT2B28, LTF, WDR7, FABP4, NUDT9, FASN, APOD, KLHDC3, HMG20B, GUCY1A1, MICAL2, FGL2, CRYM, NRGN, LDOC1,
ARNT2, TRIM37, CD36, TOX3, COPS7A, MYO5C, NCOA3, PROM1, APMAP, GJA1, DGKZ, NAA15, SKIC2, SFRP1, PIP, CCR2, HP, RNF130, SH3BGRL, S100A8, PPL, CRIP2, CD40, KRAS, CLU,
PRKCZ, G6PD, PMP22, AP2M1, PLA2G7, AKR1B1, STXBP2, PEA15, NT5DC2, DAPK1, AZGP1, CYB5A, PYGL, GNA11, REEP1, FGR, KRT17, EHHADH, CLEC10A, TLN1, TGM2, AKT1, KRT7, SPTSSA, RTL8C,
HSD11B1, ELOVL5, TNFAIP2, E2F2, NXN, ENO2, CST6, TMEM165, FCER1A, RAPSN, EIF3B, IDO1, PNPLA6, SLC39A6, SIGLEC15, MGRN1, MLF2, STUB1, CCL19, ADCY2, RAD23B, ATP6V0C, MRPL12, ANAPC2, KIAA0930,
NMU, CLCA2, PDXK, ZNHIT1, EEF1A2, TDO2, NACC2, MICU2, HLA-DQA1, MREG, PFKM, CCL8, CP, PLBD1, RXRA, PRKAR2B, GALNT14, PTGS2, SPON1, MAPK6, HBD, SERPINB9, GRB14, PTPN3, GOLGA4,
PON3, INTS1, EHBP1L1, NADK, IGSF6, NDN, CBX6, PRDX2, TSPAN13, ADH1B, NNMT, MFGE8, SNX10, SLC26A2, TMEM259, STARD7, MYCN, CHN1, GPNMB, TIMM13, GSTA1, MSMO1, FAM13A, FBXO9, CYP2C8,
CSF2RB, IRF8, RRM2, TXNL4A, EDRF1, CDC42BPB, RUFY3, SPINK2, BTBD2, HPR, CD9, MAGEB2, RNF167, QPCT, FRY, SLC33A1, EPHB4, TOP2A, TNK2, CCDC92, LAPTM4B, NUAK1, TARDBP, NIT1, INSIG2,
GAL, LUM, TUBA1A, SPON2, ADAMTS1, RAB38, BRD4, FAM117A, PILRB, SIKE1, RUNX3, ORC1, EML3, KCND3, ZNF395, TBL3, PPP1R3C, MMP13, FKBP1B, SPSB3, SULT2A1, CLGN, CCDC47, SPTBN2, SEMA3C,
ISCA1, KIF20A, SCUBE2, EHD3, EFHD2, LTBP2, CYP1B1, PRUNE1, SNCA, CCNB2, TFEC, PSMD6, DVL1, CHKB, SRP54, ACTN1, TCF7L1, CENPF, PON1, MYBL1, P4HTM, DAAM2, CYBB, UGT2B15, FCER2,
DEPTOR, SLC38A4, BSG, UBAP2L, CXCL10, ANOS1, CBR4, ST6GAL1, PMF1, SEC13, NEAT1, KANK2, NUCB1, NOC2L, SIRPA, TGFB1, UGT2B4, FAM3C, TAF6, MLPH, NQO2, MITF, MYOM1, RTN1

Gene set: CFB
complement factor B. This gene encodes complement factor B, a component of the alternative pathway of complement activation. Factor B circulates in the blood as a single chain polypeptide. Upon activation of the alternative pathway, it is cleaved by complement factor D yielding the noncatalytic chain Ba and the catalytic subunit Bb. The active subunit Bb is a serine protease which associates with C3b to form the alternative pathway C3 convertase. Bb is involved in the proliferation of preactivated B lymphocytes, while Ba inhibits their proliferation. This gene localizes to the major histocompatibility complex (MHC) class III region on chromosome 6. This cluster includes several genes involved in regulation of the immune reaction. Polymorphisms in this gene are associated with a reduced risk of age-related macular degeneration. The polyadenylation site of this gene is 421 bp from the 5' end of the gene for complement component 2. [provided by RefSeq, Jul 2008] (NCBI Entrez Gene Database, 629)
Link: https://ncbi.nlm.nih.gov/gene/629
